Gene list: Sodium Salicylate_SNU-423
Species: Homo sapiens
Database: Harmonizome dataset Tahoe Therapeutics Tahoe 100M Perturbation Atlas
Description: Sodium Salicylate perturbation in SNU-423 cell line (Tahoe Therapeutics)
Set type: drug perturbation
Association: gene-drug perturbation associations by differential expression of gene following drug perturbation
Measurement: gene expression by RNA-seq

Increased expression (100):
SOD2, MYH9, FN1, TRIO, EEF2, HSP90AB1, KCNMA1, MXI1, PLOD2, P4HA1, HSP90B1, SPTBN1, ERO1A, CANX, ZNF292, PGK1, NDRG1, HSPA5, OGA, KDM3A, NAP1L1, FTH1, SFTPA2, HELZ, CADM1,
SPAG9, NAV2, SQSTM1, EEF1A1, FMNL2, GBE1, TSC22D2, COL6A3, NPEPPS, PDE10A, GOLGA4, IER3, BACE2, FLNA, BHLHE40, ESYT2, NPM1, SMG1, RBPJ, PABPC1, FHIP1A, EGLN1, P4HA2, RAB1A, AFF4,
OPTN, PRELID2, UBA6, VEGFA, WDFY1, RND3, FOXO3, MYOF, ZMIZ1, EPB41L2, UGCG, RLF, ANXA2, DST, TKT, PHF21A, UBE2O, AHNAK, HNRNPU, HSPD1, CNNM2, MATR3, STAG2, ASPH, USP37,
FNIP1, SERPINE1, COL5A1, P4HB, PFKFB4, RYBP, TRPM7, ASAP1, GRIN2A, CDH13, FLNB, SLC2A3, HDLBP, COL4A2, MACF1, HLA-E, HOOK2, HSPA9, ELL2, CALR, CEP250, AFF3, AKT3, BNIP3, APP

Decreased expression (100):
VCL, DCBLD2, FRMD4A, BICC1, GLIS3, GAPDH, CD44, EXT1, TMSB10, EGR1, PHLDB2, KYNU, NABP1, NAMPT, PALLD, OSMR, IFI6, ATP2B1, MT2A, RIGI, AKAP12, TFPI, SLC38A2, PTPN12, STAT1,
NR3C1, ZSWIM6, IQCJ-SCHIP1, PAPPA, ITGB1, MKI67, PMP22, PHLDA1, PITPNC1, CLIC4, IL6, SH3RF2, TOP2A, BCAR3, HIF1A, NTN4, ZNFX1, RTN4, EHBP1, MAP1B, EPAS1, IGFBP7, S100A9, CALD1, KLHL5,
CENPF, HDAC8, RPL9, HLA-A, HLA-B, MIDN, IFITM1, ASPM, PARP14, CDK17, SYAP1, NAV1, VIM, NRP1, PDLIM5, PMEPA1, ENO2, NT5E, KPNA4, JAK2, RBBP6, PLSCR1, RIPK1, GREM1, TUT7,
SPARC, TNNC1, DCBLD1, STK17A, FAM120B, CPM, SOX5, TRIM22, SMAD2, PLPP3, FAM3C, EPSTI1, SEMA3A, MX2, PHC2, ATRX, IFITM3, STXBP5, ITGA3, SLC16A3, HMGA2, ESF1, MON2, SLC4A7, KRT19
